Organism: Homo sapiens
Source: Enrichr library LINCS L1000 Chem Pert
Set type: genes differentially expressed after treatment with a drug or compound
Resource: https://clue.io/

Up-regulated or higher (77):
- ADCK2 (aarF domain containing kinase 2)
- AFF1 (ALF transcription elongation factor 1)
- AKT1 (AKT serine/threonine kinase 1)
- ALG8 (ALG8 alpha-1,3-glucosyltransferase)
- AMDHD2 (amidohydrolase domain containing 2)
- APEH (acylaminoacyl-peptide hydrolase)
- ASAP2 (ArfGAP with SH3 domain, ankyrin repeat and PH domain 2)
- ASRGL1 (asparaginase and isoaspartyl peptidase 1)
- ATP2A3 (ATPase sarcoplasmic/endoplasmic reticulum Ca2+ transporting 3)
- AURKA (aurora kinase A)
- AVEN (apoptosis and caspase activation inhibitor)
- BMP15 (bone morphogenetic protein 15)
- BRD3OS (BRD3 opposite strand)
- BTF3P11 (basic transcription factor 3 pseudogene 11)
- C2CD5 (C2 calcium dependent domain containing 5)
- CAP2 (cyclase associated actin cytoskeleton regulatory protein 2)
- CAPN10 (calpain 10)
- CBFA2T2 (CBFA2/RUNX1 partner transcriptional co-repressor 2)
- CCNH (cyclin H)
- CDHR1 (cadherin related family member 1)
- CDKN2D (cyclin dependent kinase inhibitor 2D)
- CEP57 (centrosomal protein 57)
- CEP76 (centrosomal protein 76)
- CHD8 (chromodomain helicase DNA binding protein 8)
- DKFZP434A062 (uncharacterized LOC26102)
- DMP1 (dentin matrix acidic phosphoprotein 1)
- DPF2 (double PHD fingers 2)
- DR1 (down-regulator of transcription 1)
- DTX2 (deltex E3 ubiquitin ligase 2)
- EPHX2 (epoxide hydrolase 2)
- FBXO11 (F-box protein 11)
- FDFT1 (farnesyl-diphosphate farnesyltransferase 1)
- FMO2 (flavin containing dimethylaniline monoxygenase 2)
- FXYD6 (FXYD domain containing ion transport regulator 6)
- GAPDH (glyceraldehyde-3-phosphate dehydrogenase)
- GJB3 (gap junction protein beta 3)
- GOLGA2 (golgin A2)
- HLA-DRA (major histocompatibility complex, class II, DR alpha)
- IFT22 (intraflagellar transport 22)
- IGFBP1 (insulin like growth factor binding protein 1)
- ITGA7 (integrin subunit alpha 7)
- ITGA8 (integrin subunit alpha 8)
- JPT2 (Jupiter microtubule associated homolog 2)
- KDM3A (lysine demethylase 3A)
- KLHL9 (kelch like family member 9)
- L1CAM (L1 cell adhesion molecule)
- LAMB4 (laminin subunit beta 4)
- LDLRAP1 (low density lipoprotein receptor adaptor protein 1)
- LSM14A (LSM14A mRNA processing body assembly factor)
- MAP2K2 (mitogen-activated protein kinase kinase 2)
- MARS1 (methionyl-tRNA synthetase 1)
- MEIS3P1 (Meis homeobox 3 pseudogene 1)
- MTMR7 (myotubularin related protein 7)
- NBR1 (NBR1 autophagy cargo receptor)
- NCR3 (natural cytotoxicity triggering receptor 3)
- NFKB2 (nuclear factor kappa B subunit 2)
- NHLRC2 (NHL repeat containing 2)
- NPM1 (nucleophosmin 1)
- OPRM1 (opioid receptor mu 1)
- OR10J1 (olfactory receptor family 10 subfamily J member 1)
- OXA1L (OXA1L mitochondrial inner membrane insertase)
- PIGF (phosphatidylinositol glycan anchor biosynthesis class F)
- POP4 (POP4 ribonuclease P/MRP subunit)
- PSG1 (pregnancy specific beta-1-glycoprotein 1)
- RAC2 (Rac family small GTPase 2)
- RNPS1 (RNA binding protein with serine rich domain 1)
- SDC1 (syndecan 1)
- SLC26A1 (solute carrier family 26 member 1)
- SLC27A3 (solute carrier family 27 member 3)
- SNHG20 (small nucleolar RNA host gene 20)
- TARBP1 (tRNA guanosine 2 -O-methyltransferase TARBP1)
- TATDN2 (TatD DNase domain containing 2)
- TMT1A (thiol methyltransferase 1A)
- TOR1AIP1 (torsin 1A interacting protein 1)
- TOX4 (TOX high mobility group box family member 4)
- ZNF821 (zinc finger protein 821)
- ZNF83 (zinc finger protein 83)

Down-regulated or lower (40):
CHAT, PCM1, ADAT1, COCH, CHIC2, POU3F2, WDR26, FAM53B, CD8B, APOE, SLC35F6, EPS8, CLN5, NPBWR2, AJAP1, AK2, COL4A6, KRT5, FHL1, BAD, PMP22, PPP2R5A, KAT8, WASHC3, ADA,
MROH9, ZNF451, NR3C1, HADHA, ZNF79, CDKL5, KAZALD1, AP1M2, NFATC3, CLOCK, MAPKAPK5, ACSF2, CDC45, CIB2, CFLAR

Gene set: CPC007 A375 24H-BRD-K83194053-10.0
